GPR153
Homo sapiens, CM4AI KOLF21J CRISPRi Gene Perturbation Atlas, Harmonizome

Up-regulated genes (244):
A1CF, ABCA4, ADAMTS3, ADAMTSL5, ADGRL3, ADH1C, AKAP13, ALOX15B, ALOXE3, ALX3, AMDHD1, AMMECR1L, ANAPC15, APOBEC4, ARL14EPL, ARMC12, ART1, ASGR2, ASPDH, ASPNAT, AZGP1, BSX, C11orf98, C18orf63, C1orf162,
C2CD4B, C3orf85, C9, C9orf57, CADM2, CAPNS2, CCDC42, CCL5, CCN5, CCSER1, CD274, CD5, CD8B, CDKN2A, CHCT1, CHIT1, CLSTN1, CMTM5, CNBD2, CNR2, CORO1B, COX4I2, COX7A1, COXFA4L2, CRB1,
CSAG3, CSMD3, CTBP1, CTSF, CYP3A43, CYP8B1, DALRD3, DDO, DEFB134, DEPP1, DESI1, DLD, DLEC1, DUSP6, ELAVL4, EOMES, EPHB3, EPX, EXTL1, EZHIP, FADS6, FCN3, FGF22, FGF9, FITM1,
FSTL4, FTSJ3, FUNDC2, FUT5, FXYD5, GATA6, GBP4, GJA4, GLOD5, GLRB, GML, GOLGA6C, GP1BA, GPR183, GPR35, GRK7, GSC, HAS1, HBA2, HEPACAM, HTR1B, IDO2, IGIP, IL10RB, IL1B,
IMPA2, INO80D, IP6K3, IQGAP3, ISL1, ITGA10, ITPRID1, KCNK15, KCNV1, KLHL31, KLK5, LENEP, LHX2, LMX1A, LOC114841035, LOC122539214, LRRC32, LST1, LY6G6D, MAB21L1, MAMDC4, MAP3K15, MEIS1, MEPE, MFAP4,
MLC1, MS4A12, MS4A15, MSMO1, MYH6, MYPN, NANOS3, NAP1L5, NBN, NMUR2, NOTCH2NLB, NPIPB15, NSG2, OASL, OR2A42, OR2AG1, OR4D9, OR52N2, OR6B1, OR7D2, OSGIN1, PADI6, PANX2, PAQR6, PARP1,
PAX6, PCDHA8, PCDHGA1, PDCD1LG2, PGM5, PHF24, PIGB, PIK3AP1, PKIB, PLA2G6, PLB1, PLET1, PMCH, POLR2J2, POU3F2, PPM1G, PPP1R16B, PRELP, PRF1, PRG4, PROP1, PRPH, PSMC3, QRICH2, RAB31,
RAB6C, RAI2, RASAL3, RBM24, REEP6, REN, RHAG, RHOXF2, RNF112, RRAS2, SARS1, SCN2B, SDR16C5, SEPTIN12, SERPINA6, SIGLEC11, SLC12A3, SLC17A8, SLC22A25, SLC24A5, SLC25A42, SLC31A2, SLC39A5, SLC45A2, SMIM36,
SORBS1, SPACA3, SPAG17, SPATA25, SPMIP11, SPMIP3, SRL, STAP1, STMND1, SYCP2, SYCP3, TBX15, TBX5, TCF21, TGM2, TIE1, TLE6, TLE7, TMBIM4, TMEM235, TMEM236, TMIGD2, TMPRSS11F, TNNI2, TOMM20L,
TRIM77, TRPV6, TTC22, TTC36, TUBA3D, TWIST1, TXLNB, UBA7, UTS2B, UVRAG, VASH2, VSTM2A, VWA3A, XKRX, ZAR1, ZBTB7B, ZNF257, ZNF584, ZP2
